Organism: Homo sapiens
Source: Enrichr library LINCS L1000 Chem Pert
Set type: genes differentially expressed after treatment with a drug or compound
Resource: https://clue.io/

Up-regulated or higher (168):
KDM7A, FOXD1, CD44, FGF13, PRKAG2, CPVL, KCNN4, LIMS1, HDAC6, NPC1, RGS17, LXN, SOD2, N4BP2L2, ZNF83, SLC6A15, SLC38A1, HOXD1, TLR2, PDE4B, C5AR1, FOSB, ADAM28, LMO3, LINC00342,
BLTP1, KDELR3, CTSK, ARMCX1, MAFF, VAT1, PLA2G2A, EMP1, MAFB, FAP, CDK19, AHNAK2, NCALD, F2RL1, RABGAP1L, VCAN, FN1, CDCP1, TFPI2, CLEC2B, SPSB3, GCC2, LOX, MAF, NOTCH2NLA,
MYO6, DUSP6, CBLB, DNAJB2, NT5E, CDKN1A, WDR19, ANKRD10, TRA2A, ASXL2, CRABP1, RALA, THBS4, G0S2, N4BP2L1, CCND1, RGS2, SRPX, COMP, SF1, RGS10, KLHL24, EIF4A2, GOLGB1, RGL2,
TFPI, FAM8A1, SNHG32, ABCG1, ANK3, HMGA2, KLHL21, RANBP2, ZNF292, CYRIA, TPR, RHOBTB3, GFUS, VNN1, IRS2, CCNG1, FOXO4, RPS11, TRPS1, HDAC9, COL9A2, F13A1, HLA-E, RRAGD, SYNE3,
IDS, SLC25A6, AMPD3, SEMA3C, AKAP13, CBX7, TTC3, CDIPT, CAMLG, CLC, LOC100170939, ICAM3, PLXNA3, CSGALNACT1, ABCA1, MAGED1, ALDH1A3, TREM1, NPDC1, MFGE8, DUSP4, ETV1, NCOA3, TMEM158, CDK7,
HSD17B2, CNPPD1, CHRDL1, SMYD2, PLCG2, TPP1, GLRX, CHI3L1, NR4A2, DCLK1, ITPR3, C6orf62, YPEL5, SLC35E2B, PROM1, CIRBP, ANKRD36B, ATP9A, MTSS1, RALGDS, SLC1A1, SH3BP5, MGLL, MIR22HG, EIF3G,
RSRP1, LETMD1, CAPRIN2, HBB, FAM114A1, IVNS1ABP, LONP2, LOC100272216, GPC3, STX1A, SRSF7, AKAP9, TRAK2, ADGRF5, MT1M, TUT7, ST18, MMP3

Down-regulated or lower (123):
MYBL2, G6PD, MEIS2, TMPO, TARS1, STXBP6, SLC2A6, TK1, DHCR24, MCM2, BNIP3, RFC3, ATAD2, JPT1, PDIA6, RRM2, SLC1A4, TMEM14A, PIR, NUP85, TRIP13, CYP4B1, HNRNPAB, SQLE, CYP51A1,
PFN2, MSMB, LMNB1, CSRP2, PLAC8, ABCD3, CDC45, DTL, IGKC, PTGDS, SCD, ZWINT, MSMO1, PSPH, RPN2, GSTM3, MATN2, ALDH2, MRPS7, PGC, GCLC, ATP1B1, LGALS3BP, GINS3, MCM4,
DHCR7, CSRP1, GGH, MCM10, BST2, TACSTD2, SRSF1, CTSC, MCM5, KRT5, CTSZ, PXMP2, GBP1, SORD, MCM3, PGD, MARS1, STAT1, PLS1, CDC6, NAT1, SLC16A3, HEG1, GCLM, CDC7,
GINS2, LSM4, CENPU, ACAT2, HMGCS1, EGLN3, STC2, CD320, DUT, IGFBP2, ALDH3A1, POLE2, PALLD, GINS1, TYMS, TMEM97, FEN1, CDC25A, MCM7, TRIM16, SLC7A11, LAPTM4B, SEPHS1, PHGDH, PCNA,
SLPI, RANBP1, ALDH1A2, PLOD2, SHCBP1, COL5A1, CDK2, TAGLN, DDIT4, MLLT11, DBI, PSAT1, MYCBP, PCLAF, CLU, TIMELESS, STMN1, IDI1, CYB5A, NUSAP1, NME1, ENPP2, AKR1B10

Set: LJP006 HS578T 24H-WYE-125132-10
